Organism: Homo sapiens
Source: Harmonizome dataset LINCS L1000 CMAP Chemical Perturbation Consensus Signatures
Set type: small molecule perturbation
Association: gene-small molecule associations by differential expression of gene following small molecule perturbation
Measurement: gene expression by L1000 assay

Increased expression (212):
PRKACA, GAB2, IGF2-AS, ACTB, EHD4, LILRA4, CCDC69, OR2H1, ITPKC, STK17B, STX11, SAP18, STRN, TSPY1, CALY, FGF21, GTPBP3, VWA8, SPON1, KLK7, SLC68A1, CDK5R2, GNA15, ATG3, ADAM19,
BICD2, GLRA2, ALDH1A3, SPINT1, IL33R, LILRB3, CLDN9, GJD2, KCNAB2, HEYL, DYNLL1, ZBTB43, CYP1A1, SPIB, LGALS3BP, CLDN3, SLC66A2, CSF3, SCNN1A, TNFSF4, UBTD1, RAPGEF5, F2RL1, ATP1A3, CD19,
KLK6, FEV, CBX2, BLK, KLK8, PRNP, RASSF2, HMHB1, DHCR24, HLA-A, ZNF444, CHD1, CDKL2, SCN10A, HRH2, MSLN, HEATR1, ALLC, SPIN1, KANK3, GFRA3, PNPO, ASRGL1, SPAG8, CCNA1,
TLE4, IRF4, MAG, LY6D, OAS3, MBNL2, C9orf78, OVOL1, PDGFA, SERPINA1, GTF2F2, TCAP, TACSTD2, SEMA3B, RPLP2, NDRG4, SLC24A2, POMT2, BTN2A3P, FOXO1, ERF, MUC16, PLLP, OR10H1, TMSB4Y,
NR1H2, SLC17A4, PGBD5, HABP4, SCN3B, DENND1C, PI3, ST6GAL1, LMCD1, FGFBP1, MZB1, SLC2A9, ALS2CL, PTGS1, RAB8B, IFI27, CCKBR, TAF4B, NXPE3, CDH6, FNDC11, WNT7A, FGL1, IL36A, ACTL7A,
CSHL1, POU2F2, NEFM, CD47, LILRA1, RASGRP3, SHC3, DNAH3, NOVA2, AGPAT2, FGL2, GFOD1, MAP1LC3C, STARD13, IBA57, EFR3A, KIF5A, PKD2L1, CETN1, RBBP8, RIPK4, PEAK1, TMEM160, PADI3, PRB3,
MIPEP, FOXP3, TSLIG3A, CHMP1B, SLURP1, SH3PXD2A, ETV6, ZC2HC1A, RHO, HOXD1, DNAAF8, C10orf95, FRS3, DEFB4A, RARRES2, ESPN, PEG10, PPP1R15A, UCHL3, SLC6A4, MXD1, CD79A, WT1-AS, BCAT2, PRR34,
MAL, LY86, FAM107A, FBXO2, GH1, NR1D2, ASMTL, PILRA, CLDN16, DDN, ITPRID2, SPIDR, CAVIN2, APOA1, MAB21L4, GM2A, TOP6BL, PYGM, TICAM1, USP4, HPSE2, OXT, SLC17A9, DCBLD2, CCDC47,
CD93, LETM1, SPN, DOK4, RCBTB2, KRT6B, NUP93, DEFB1, CHSY1, SERPINA5, ATP6V1B1, OCA2

Decreased expression (272):
SETMAR, SLC26A10P, CENPT, GSDMB, ZNF492, LPAR2, MATCAP2, NRN1, ZFP37, ZNF107, ARNT2, KIF4A, SLC35A1, RPA2, UBE2L3, MRPS14, ZNF248, ADAM22, FGF2, STAG3L4, PHF14, PHOX2A, ESPL1, GGA2, ZNF675,
S100A4, IFNA2, BCO1, MSTN, PRAME, TIMP4, PTPRF, PRDM13, COLEC10, DPY19L2P2, LOC155060, IFT70A, PEX11A, HOXD13, PHKA1, EMC1, TOP3B, MDK, TOX3, COA1, SYCE1L, NINL, SFI1, PTGES3, CCNT2,
CDCA8, ZBED5, NDUFB2, DMP1, ZNF234, PNISR, NAXD, ZNF518A, RIT2, DTWD1, ZNF302, BUB1B, MTMR8, CHST10, GPR85, HARS2, GSE1, TUBG2, ZNF112, DLG3, H2BC17, CABIN1, KLRC3, NSUN5, RNF7,
GNAT3, GALNT12, MMP16, NUP62CL, DYNLT1, SRSF3, COMT, FUT9, ZNF214, PFDN5, PIMREG, CCDC121, SLC16A4, FAM114A1, MLLT3, ALDH9A1, DCTN2, PLOD2, NAA11, ZNF702P, GRAMD1B, VPS35L, UFC1, RASA1, EEF1AKMT3,
MBD4, CCDC71, HGSNAT, NIT1, RPS6KA6, GRIA2, ACKR5, PPP1R8, GLRB, ZNF287, CEP97, ARMCX6, BBS4, ZNF484, NR1H3, OPCML, DEFA5, KLRG1, KCNN2, FAM120C, RTCB, LRRC31, FZD7, PRPSAP2, ZNF84,
LZTR1, PYHIN1, ELSPBP1, CRTAM, SNX13, SEC14L1P1, GCNT2, PRR13, PGAP1, KLHL22, BMP1, ALAS1, TRPA1, EZH2, PLP2, SEMA3E, CDY1, PMCHL1, ZNF180, NONO, CDKN2C, POLR2H, SYCP2, ACOT11, TCIRG1,
ADAM7, FOXM1, TRAPPC11, DDX23, MINAR1, ABCB7, PLAAT1, PCBP2, FAM169A, GDI2, SORCS3, MYL6, ZNF117, PLA2G12A, PRMT8, SLC25A20, HDDC2, RBFOX2, ANKH, BEND5, FGFR1, MMP20, ACO1, TEX15, OR2B6,
KIF18B, SPG7, TAT, GUCY2D, COQ3, MLYCD, SSTR2, TMSB15A, QSOX1, MED14, PYGO1, DRG1, TMEM254, ZNF571, DPY19L1P1, SCRN3, CYLC1, VAMP4, HBB, POLB, PPFIA4, GRIK2, GLYR1, ANKMY2, CEP290,
DNALI1, TAF7, NSUN5P1, ZNF407, ZNF480, NECAP2, CAMP, RUNX2, TIA1, PAX6, ZNF226, OAZ3, TCF25, PAQR5, EXOC7, PAFAH1B1, MINK1, NRDE2, ZNF83, FBXO4, H2AC8, ZNF280D, INSM1, LRCH3, TRPS1,
LHFPL2, TRMT5, MIR9-1HG, SLC30A5, CRHR1, METTL17, TRPC4, ZSCAN12, KLHDC2, PAXBP1, NUP205, ZDHHC4, MCRS1, BTN2A2, TCF7L1, VPS39, CXXC4, OLFM4, PRKG1, BCKDHB, HDHD5, CLCA1, TAF7L, HMGN5, THUMPD1,
CNTN5, TENM1, IL11RA, HDAC2, H4C7, PSRC1, SMAD5-AS1, RARS1, SMIM2, MANEA, TCN2, DUSP21, TUBAL3, STAM2, BBS10, CFAP43, RYK, ZNF253, FBXO5, TNMD, ZFP30, DNASE2B

Gene set: BRD-K45732260
